# BRD-K10705233_GW405833 hydrochloride_PC3_6.0_h_40.0_um

Organism: Homo sapiens
Source: Harmonizome dataset LINCS L1000 CMAP Signatures of Differentially Expressed Genes for Small Molecules
Set type: small molecule perturbation
Association: gene-small molecule associations by differential expression of gene following small molecule perturbation
Measurement: gene expression by L1000 assay

Increased expression (83):
RHOQ CXCL8 IL32 MT1E HK2 CEBPG UPP1 DDIT4 MICAL2 CDK2AP2 CDKN1A HYOU1 PCK2 IL6 AMIGO2 MT1H SERPINA5 PPIB AKR1C3 BGN XBP1 ATF4 CXCL3 EIF5A DNAJB9
PDGFA NPC1 HSPA6 TNFAIP6 PMAIP1 ARHGEF2 NUCB2 GREM1 MT1F HMOX1 RB1CC1 PAN2 1060P11.3 CCNG2 NUPR1 SLC2A10 EDN3 ARG2 ENPP1 MXI1 HSPA5 PRNP CA1 REG1B EPB41L3
AARS1 ARID5B INSIG1 NR4A2 HBEGF LMCD1 MT1G SQSTM1 YWHAE WDR45 PAPSS2 UGDH ASNS HBP1 HERPUD1 INHBA PTGS2 WARS1 PIK3CA TRIB3 MANF LARP6 NEAT1 SOD2 MT1M
VEGFA BTG3 DDIT3 HSPA13 SLC3A2 CXCL2 CD55 GARS1

Decreased expression (26):
ACSL1, ADD3, ALDH1A3, ARHGAP29, ATF5, CAV1, CCNA2, CCNB2, H2BC12, H2BC12L, HMGN3, HOXA5, ID1, IRX5, KIF20A, LBR, NETO2, NR2F2, ODC1, PDZK1, PLK1, RRM2, SKAP2, SMAD6, TFPI,
UBE2S
